Organism: Rattus norvegicus
Source: Enrichr library DrugMatrix
Set type: genes differentially expressed in rat or human cells and tissues after a compound
Resource: https://ntp.niehs.nih.gov/drugmatrix/

Up-regulated or higher (344):
C5h1orf174, Mrpl16, Ndufs2, Dph3, Psma5, Pth2r, Nme2, Lypla1, Csrp1, Acsl3, Washc3, Kdelr2, Son, Stmn1, Card19, Ugp2, Sult1a1, Lyz2, Uxt, Eef1b2, Hand1, Sult1c2a, Chrac1, Selenoh, Retsat,
Sap18, Atp6v1f, Abhd8, Ndufa5, G0s2, Fads2, Ntmt1, Hsd17b10, Cib2, Cox17, Tmed7, RGD1565157, Kifc1, Plrg1, Mgp, Rps7-ps20, Prodh1, Gstm1, Gsta3, Tmem223, Rnls, Sar1b, Isyna1, Mrps23, Prph, Dus1l,
Tmem208, Tmed2, Ndufb7, Higd2a, Timm8a1, Samm50, Atp5f1d, Acta2, Zfp746, Rps6, Cmbl, Igfbp2, Cisd1, Slc6a18, G6pd, Me1, Thnsl2, Npc2, Acaa2, Ctsh, Nudt4, Rbm39, Cstb, Nubp1, Rangrf,
Atp5mc1, Mrpl14, Cox5a, Rpl23, Hmgb1, Psmb3, Msl1, Psmd6, Grhpr, Pccb, Rps5, Jade1, Farsb, Pebp1, Use1, Suclg1, Fam20c, Rmi1, Pnpt1, Prdx1, Ube2e2, Stard10, Selenof, Rpl35a, Ndufa10l1,
Trappc6a, Rps8, UGT1A6, Rpl29, Rps15, Rpl32, Cxhxorf38, Khdc4, Bcl7c, Tmem205, Atp6v0b, Itpa, Rps17, Luc7l2, Etfb, Spp2, Txn1, Calb1, Cbr4, Yipf5, Ndufb11, Fam180a, Mcrip2, Unc50, Acsl1,
Ldhal1, Xylb, Polr2i, Rab11a, Ran, Hspe1, Ipo7, Eif4a1, Rps20, Scd2, Tepsin, Cox14, Cope, Mrpl28, Atp6v1h, Gpx3, Prdx2, Dars1, Rnaset2, Polr2g, Mdh2, Psmc2, Rpl39, Cubn, Cdkn1c,
Lamtor2, Sub1, Psma6, Hprt1, Tnfsf12, Mrpl53, Ddc, Rps11, Fasn, Tff3, Churc1, Ndufb10, Tmlhe, Odc1, Comt, Ppa1, Naxe, Ndufb8, Dcn, Trir, Eif3g, Hpn, Qser1, Emc3, Fkbp5,
Ephx2, Mrpl11, Dnaja2, Hspa8, Kdelr1, Mrpl9, Rps3a, Fmc1, Naxd, Ncbp1, Gamt, Cdc50a, Rexo2, Tbca, Hpgd, Echs1, Gdf15, Gadd45gip1, Uqcc2, Rtcb, Cox19, Yrdc, Reep6, Gemin6, Btf3l4,
C5h1orf210, Atp5po, Wfdc2, Ephx1, Cavin2, Txndc12, Cox7b, Rpl10, Rufy1, Ndufv2, Armc5, Cyp4a8, Wnk4, Ube2b, Defb1, Clpp, Acadvl, Acadl, Pfdn5, Psma4, Ibsp, Gnmt, Fars2, Ubqln4, Mif,
Timm10, Psmd5, Nme1, RGD1561181, Gsta2, Eif3h, Slc22a12, RGD1564906, Bdh2, Ndufs6, Eif2s1, Enpep, Cyp2e1, Pdcd2, Uqcrh, Gnb1, Psmd12, Psmb2, Decr1, Lactb2, Rpl13a, Ldhb, Rpl21, Timm21, Kgd4,
Amfr, LOC103690178, Mat2b, Bola1, Gstp1, Btf3, Jup, Rpl12, Hddc3, Ybx1, Rps19, Psmb4, Ndufb5, Snrpel1, Ldha, Adtrp, Srrm2, Ehhadh, Rpl10a, Acaa1b, Aph1a, Vps29, Psmb7, Kmo, Kcna2,
Bsg, Ccdc17, Rps10, Psma2, Rpsa, Pck1, Oplah, Isca1, Crb3, Slc29a3, Lamtor4, Rhog, C1h11orf58, Commd6, Anxa1, Guk1, Iah1, Gnpnat1, Macrod1, Epcam, Eif2s2, Sptlc1, Med21, Spp1, Ezr,
Pfdn1, Trim28, Mgst1, Grpel1, Cib1, Tst, Rarres2, Ppp1ca, Swi5, Nedd8, Ltap1, Ppig, Mrpl17, Arpc1a, Nit2, Hypk, Acyp1, Atp5mf, Gabarap, Nr1h3, Sctr, Mrpl32, Glrx3, Bsnd, Mrpl27,
Cryab, Prodh2, Tomm20, Msrb1, Ppie, Igfbp3, Stx7, Upb1, Ciao2a, Cyp51, Ubxn6, Cox7a2l, Mrpl15, Mgmt, Psme4, Ggh, Rbis, Aspa

Down-regulated or lower (256):
Pnp, Tmed10, Palm2akap2, Smad5, Anpep, Stard7, Ptgds, Bckdk, Pah, Wbp2, Lamp2, Cxxc5, Sf3b2, Tcp1, Dram2, Pecr, Rin2, Cd74, Dgkg, Canx, Tspan3, Rida, Slc7a7, Irf2bpl, Nrep,
Phb2, Akr1a1, Sdcbp, Atrnl1, Slc39a8, Fth1, Ctnnal1, Zfp36, Klk1b3, Mmp2, Atp5f1a, Sod1, Tjp1, Lyar, Slc25a3, Immt, Vps51, Psmd2, Ndrg1, Snw1, Tpm4, Etnk1, Mien1, Zfp36l2, Pyroxd2,
Mims1, HIST1H4B, Prlr, Ckap5, Nherf1, Tmem252, Galnt11, Gstt3, Gclc, Maf, Trim35, Ppp1cb, Hnrnpm, Bmal1, Glmp, Aadat, Fmo1, Map4k3, Pnrc1, Sumo3, Ak3, Btbd1, Tmed9, Ppp2r1b, Dao,
Abhd17c, Plpbp, Trim2, Clcn1, Klf9, Snx3, Tacr1, Tubb4b, Cltc, Ctdsp1, Hk1, Nsmaf, Haao, Pttg1ip, Sypl1, Uap1l1, Mgat3, Krt7, C1qbp, Perp, Hmga2, Ppfibp1, C17h6orf62-ps1, Plac8, Pmm2,
Pcbp1, Aif1, Slc3a1, Psph, Uhrf2, Bri3, Umod, Src, Psat1, Bkgd, Fbln5, Cpq, Egf, Itm2c, Ermp1, Ap2m1, Kiaa1191, Bnip3l, Gc, Ctbp1, Popdc2, Osgin1, Hsbp1, Camk2n1, Atp6ap2,
RT1-Da, Pnpla2, Fbp1, Gucy1b2, Hao2, Cdc42, Hnmt, Acy1, Ccdc47, Igfbp5, Tprg1l, Isg20l1, LOC120102456, Apcs, Zfand6, Cfl1, Eif5, Gatm, Nlgn2, Hadh, Sesn1, Mfn2, Ivns1abp, Btg2, Glod5,
Acss2, Cbfb, Thada, Acsm2, Adora3, Ces1c, Tns1, Rnf5, Acads, Sert1, Tln1, Mrfap1, Hmgn1, Manba, Pgam1, Cela1, Skap2, Dst, Mrps5, Dpp7, Slc16a1, Inhbe, Ankrd13c, Wsb2, Marchf6,
Cd63, Dusp7, Vdac3, Mpp1, Sft2d2, Aldh6a1, Chd1l, Cdk11bl1, Rnf10, Stt3b, Papss1, Slpi, Anp32e, Pgap6, Dio1, Smagp, Selenop, Dpp4, Ctla2a, Pkig, Csde1, Agxt2, Slc22a18, Nfib, Plpp3,
Mrps12, Sptbn1, Atp1b1, Gadd45a, Pgk1, Igsf11, C13h1orf115, Hrg, Pabir1, Tceal9, Tsen34, Cndp1, Serf2, Anapc5, Inmt, Lamp1, Cnpy3, Nit1, Vegfa, Hacl1, Txnip, Tgm2, Chst10, Ren, Hp1bp3,
Eif4g2, Fat1, Uqcrc2, Clp1, Rrp7a, Coa5, Vdac2, Arf4, Fbxw11, Rere, Sostdc1, Nptxr, Zfp36l1, Lypla2, Calml4, Hpcal1, Atp5mc3, Slc17a5, Sumf2, G6pc1, Nedd4, Grn, Nat8f3, Banf1, Tpp1,
Cert1, Cycs, Abhd14b, C19h1orf198, Ltbp4, Creg1

Gene list: Aspirin-375 mg/kg in Corn Oil-Rat-Kidney-5d
